Organism: Homo sapiens
Source: Enrichr library LINCS L1000 Chem Pert
Set type: genes differentially expressed after treatment with a drug or compound
Resource: https://clue.io/

Up-regulated or higher (124):
ABCE1, ADCK2, AICDA, ALOX5AP, ANK1, ANXA2P1, ANXA2P2, APOE, ARHGAP32, ARHGAP33, ARL4A, ASAP2, ATAD2, ATP6V0A1, ATP6V1C1, AVEN, BEX4, BICD2, BIN3, BMP3, C2orf68, C2orf72, CA4, CACTIN, CAD,
CASP6, CCDC30, CCDC91, CCHCR1, CD4, CD40, CD80, CEP170, CLCN4, CLEC7A, COL2A1, COPS7B, COPS8, CPOX, CTSE, CUL4B, CXCL2, CYP51A1, DDB2, DDIT4, DGCR6L, DLEC1, DLGAP2, DOCK6, EFR3B,
EIF5A, ENTREP3, ERG28, FAM163A, FAM182B, FOSL2, FUBP1, GAPDH, GJB3, GM2A, GMFB, GNG5, GPRASP3, GRIK1, HAVCR1, HBB, HDAC6, HFE, HHLA1, HSPA1L, HUNK, HUS1, IFNA14, IFNGR1, IFT81,
IGFBP1, IL12A, IL22RA1, ITCH, ITGA4, ITPR1, KAZN, KCTD12, KIF17, KLHL26, LPCAT4, LSM14A, MFNG, NAV2, NFKBIA, NFKBIB, NOS2, NOTCH2, NPRL3, NR4A3, NRCAM, NRF1, NRP1, NTRK2, NUP93,
PAGR1, PDE4DIP, PDPK1, PHC1, PIGF, PPFIBP2, PPIA, PRKCI, PRNP, PTPRF, RAB3GAP2, RTN3, TAF4, TAPBPL, TBC1D1, TBC1D9B, TCF12, TGFB1, THAP12, TM4SF1, TNFRSF11B, USP1, XK, ZWILCH

Down-regulated or lower (87):
EML3, SLC5A6, CRY2, CETN3, EPS8L1, CTTN, COPZ2, SESN1, HLA-DMA, SSTR3, ZP2, AKIRIN2-AS1, HEG1, NIPSNAP1, RIMS2, TSPAN4, DCUN1D4, DYNC2LI1, CHL1, ZYX, SLC22A1, POLR1HASP, DIP2C, BMP2K, CYP3A43,
SMNDC1, STAT5B, KIF14, ABCC6, SPEN, MAN2B1, APOOL, ZNF839, RAE1, NRAS, COL10A1, EIF1AX, RAB27A, CDK13, ATP5MJ, PLA2G15, BAHD1, SIKE1, ZRSR2, BRCA2, IPO13, PLSCR4, CTNNA1, PGRMC1, ZZEF1,
CEP85, ELF5, ZSCAN12, CRYZ, GTF2I, B3GALT1, ARIH2, FKBP4, ZNHIT1, TNFRSF4, CACNA1I, HADHA, XBP1, KLHL21, C1QA, GABRR2, RBM34, RPL18, ZNF93, EBF2, GNPDA1, RGS5, PLXNA1, AKR1A1, CCDC15,
CEACAM5, GAPDH, USP14, ZNF84, ASGR2, RFPL2, KDSR, GOLGB1, ZSCAN16, ZPBP, HS3ST1, ZNRF4

Set: CPC008 A549 6H-ncgc00184834-01-10.0
